Organism: Homo sapiens
Source: Enrichr library Diabetes Perturbations GEO 2022
Set type: genes differentially expressed in disease samples or models against controls
Resource: https://appyters.maayanlab.cloud/#/Gene_Expression_T2D_Signatures

Up-regulated or higher (134):
F5, CENPW, SCN7A, CFAP43, GRPR, EFCAB10, AGRP, NMS, ABCA4, MEOX2, CALML4, JUNB, HCRT, SPA17, RIIAD1, GTF2B, WFDC2, IGF2, ERC1, STEAP1, SLC13A4, FOLR1, SYNE2, GPX2, TOP2A,
IGFBP2, GTF3C2, SPEF2, DRC7, SOSTDC1, COX7A1, ADCYAP1, TRPM3, S100A6, CLDN1, PON3, NEUROD6, PTH2, SPINK8, THAP6, LTC4S, DUSP15, SLC31A1, PLA2G5, FOS, PRLR, MIA, ATP6V1B1, LBP, TMEM230,
TTR, UGT3A2, RD3, NTS, S100A8, SCN9A, UBE2V1, OTX2, CAB39L, NXPH4, MID1, NDUFC1, SLC9A3, VWA3B, DCN, CRH, CAPSL, SST, TARBP2, DPPA3, ARFIP1, SLC10A4, HMCN1, NPY, TRIM56,
NPAS4, CEBPD, LY96, PLSCR2, DIP2C, SULF1, SLC4A5, UXT, PAH, NR4A2, IER2, CD14, RBMX2, CLIC6, TH, GKAP1, PNMA1, HOXB8, FAM228B, ADAMTS3, TWF1, COL8A1, RPS27L, GPR50, MSX1,
MGP, AVP, PCOLCE, EMB, ALKBH7, MFRP, GHRH, UPK1B, COX6B2, RXFP2, BTG2, SFRP1, KRT18, GUCA1A, SPATA19, KCNE2, KL, KCNJ13, DYNLRB2, CCDC180, ENPP2, NPVF, PRR32, OXT, LIN37,
C1QTNF1, LRRC17, SAA2, FXYD1, APOC1, RBP1, AQP1, LCE1C, MEGF6

Gene list: GSE127056 FatDiet 4Wk Mm Chip Hypothalamus
Study: GSE127056
